# BRD-K35792251

Organism: Homo sapiens
Source: Harmonizome dataset LINCS L1000 CMAP Chemical Perturbation Consensus Signatures
Set type: small molecule perturbation
Association: gene-small molecule associations by differential expression of gene following small molecule perturbation
Measurement: gene expression by L1000 assay

Increased expression (289):
ADAMTS3, PMM2, GPR161, FMO1, ZBTB24, CA1, ANGPTL2, ZNF702P, CD209, GABRA6, RUNX1T1, COASY, CNTN5, LRP2, EXPH5, MSRA, ADAT1, SEMA3G, GABRE, MTUS1, ECH1, SNX13, FAT1, PCLO, CYP4B1,
CFD, GOLGA1, DCAF1, PAK6, RPL10, PCDHB1, DPEP1, PDGFRL, ECHDC3, TAFAZZIN, CNDP2, EDN3, SIRT7, EN2, PALMD, MECP2, HRH3, ADGRA3, SLC34A2, MAGEA11, ZBED2, JAG2, CXCL14, CBLN1, KRT19,
ROR2, PHACTR4, NR2F6, ACSL1, TMEM208, LEP, GHR, C1QB, WDR45B, RNASE1, GRIN2C, MTCL2, TNFRSF25, PYCR1, SLC10A2, FAM184A, RMND1, FAM86C1P, SYNGR2, BAIAP2L2, CST5, DKK2, RAB17, NOD1, TSN,
PTK7, SLC22A5, UBA7, NIPSNAP3B, FKBP9, PRSS16, BCL7C, STK32B, BAZ2A, IFNGR2, PDE3B, CALB1, BRWD1, SPTB, RIPOR1, ADAMTSL4, SLC26A10P, TBX3, CTSC, ARHGDIB, TSPAN9, PLXDC1, TPBG, GABRA2, MAP3K12,
CDH5, HYAL2, TRIM14, RHOT2, BCAP31, EDC4, TMEM120B, VTCN1, ACSF2, ADIPOQ, ELMO3, CPA3, CDR1, SNX29, TNFSF15, MEP1B, CDK20, VEGFD, DRD2, PLIN1, POU4F1, PAN2, MEOX2, PDZK1, ITIH5,
MMP27, CTC1, KIR2DL4, STX4, PKP2, LYPLA2, MAGEA10, VWF, ENPEP, GPR6, NPAS2, SEC63, ELOVL5, FGF14, C1orf21, MAGEA12, BMP4, LILRB5, GABRA4, FAM124B, KRT14, LGMN, SEMA4F, CMA1, OPRPN,
LAMA4, MFAP4, CYP26B1, LAMA5, OXLD1, STAT3, MKS1, CYBC1, TRAM2, TRIP11, PVT1, KAZN, NDUFB2-AS1, RGCC, FXYD5, SLC75A1, MMRN2, KLF8, COLEC12, SUB1, LRTM1, WWC1, NTRK2, MAP3K6, SLC35E2B,
HLA-DQA1, SPARCL1, SCUBE2, IFT38, DCLK2, POGLUT2, SLC12A7, SOSTDC1, FGFBP1, CIAO2B, KLHL29, CDH1, GGA2, GPR88, CLEC10A, DKC1, NIT1, TPSAB1, FCGR2B, IKBKB, KCNJ2, TAS2R13, SMO, KCNAB1, HLA-DPA1,
NUFIP1, F13A1, TNMD, NOVA1, CAV1, NR1H4, FZD1, LGALS13, NPY2R, TRADD, FAAH, KRTAP1-3, CELSR1, NAT9, E2F4, PDE4C, C1QA, FMR1, DUS2, PWP2, REV1, TUBAL3, IDI2-AS1, LAIR1, CLUHP3,
MRPS14, AGFG2, ARPP19, ZNF682, NEUROD1, KLHDC2, ANOS1, IGF1, DCHS2, ACD, SLC7A9, ARHGEF15, FASN, CCDC177, MDK, PPP1R9A, ANO1, HSD3B1, SNCAIP, NBEA, TMEM185B, TXNL4B, ZC2HC1A, SUOX, SRSF6,
SFN, PDE1A, RNF216, GBA3, GLCE, NUDC, KRTAP4-7, CCZ1B, GPR63, THAP7, LYVE1, GSDMD, MMP16, CHRDL1, A2M, SCRN3, MAGEC1, CSNK1D, TAAR2, TRIM9, CLIC2, ITSN1, DIRAS2, GABRD, PDE1B,
PCGF1, TRIM32, S100A2, MMP2, HOXA2, GOLGA2, LRCH1, MAGEA3, CACNB2, KIAA0040, TRPM6, RNF41, CIAPIN1, PCBD1

Decreased expression (190):
SYPL1, UBA52, LAT2, CCNB1IP1, KIF17, NPTN, HOXD10, ARHGAP26, GCGR, NFKBIL1, ATP1B1, ELL2, TSLIG3A, ADIPOR2, ATP2C1, PTTG1, ITGB6, LTBP1, SATB1, DSCAM, TXNRD1, TSPAN8, EIF3F, RPL28, CSDE1,
FAU, LIN7A, HS3ST3A1, SEC11A, RND1, BIK, COX17, SHISAL1, CCNI, MAP2K3, ATP4B, GLRX2, SLC43A1, SLC9A7, STON1, CPAP, MUC5AC, WDR1, MED20, PAK3, ADA, CDYL, SLC30A9, ARHGAP22, ABRAXAS2,
NUDCD3, MAP2K1, CCT4, GID8, MEA1, RALBP1, RPL36, HOXC8, MAFK, RTF2, SNHG32, KYNU, RPS19, FBXW11, DUSP22, CCL20, ASH2L, TBC1D1, HOXA1, BTBD1, NUDT11, HCN2, DHX32, SHOC2, CLDN18,
PRSS8, ACTR2, GMDS, MT1M, TBC1D22B, PTPN22, RNF8, FSHB, BCL11B, SSBP3, HTATSF1, UBA2, C3orf52, EDEM3, GHRHR, MPHOSPH10, CCK, FKBPL, SHROOM2, GRAP2, PURA, FOXA2, NAP1L3, RPL19, GNB5,
GPR183, TIMM22, CD79B, SBNO1, ZPR1, BDKRB1, DDX25, GOLGA7, DEPP1, RBM38, URI1, GCDH, TIAL1, RIT1, LYRM4, GJD2, PRKCA, GKN1, RPL4, RPS21, IPO5, SLC25A46, HAS2, MTCH1, AKAP7,
GID4, RABIF, SCAMP2, FRS3, TULP1, PHGDH, RABGAP1, KHDC4, DDX50, SNHG14, CD1D, PRMT2IP, PDCD4, CCNB2, IL18, SLC37A4, TAC3, UNC13A, PSMF1, NVL, PTCH2, BLNK, PITPNC1, RPS29, CSNK2A2,
RAB27B, BLM, RPGR, ZBTB7C, ALDH3A2, FNDC11, PPP1R2C, PNP, RAB4A, COX7A2L, ARPC1A, PEX5, UNC119B, SIGLEC15, CAB39, CRYGD, CD82, RCVRN, PTPN2, MAP2K4, SMS, OPN3, HBZ, OARD1, FNDC3A,
TAF5, LST1, PLCG2, MFGE8, TNF, BAALC, CDKAL1, TMEM11, ARIH1, STMN1, ILRUN, UBE4B, SPIB, TRPM4, CREB3L1
